Organism: Homo sapiens
Source: Harmonizome dataset CM4AI KOLF21J CRISPRi Gene Perturbation Atlas
Set type: gene perturbation
Association: gene-gene perturbation associations by differential expression of gene A following perturbation of gene B
Measurement: gene expression by RNA-seq

Increased expression (329):
TNFRSF13B ABCA8 ARMC12 NLRP10 ST18 ST6GALNAC1 LY96 EPHA5 LRRC3 TMEM139 TRPA1 CYP2E1 ZEB2 AGT C2orf66 GRHL3 NPSR1 MRPL35 NFAM1 CRYGN MRC1 DLEC1 LGALS12 VCX SPACDR
GPR62 CPHXL2 CDH22 KCNK7 DGKB FLACC1 STOX2 FZD2 OTOL1 GJB1 TNFRSF13C CCDC148 CLCF1 LRRC55 ARHGAP36 KIAA1755 FAM9B GJB3 NR1H4 ERAP2 TXNDC8 TEX13B RSPH6A PLIN1 SOX18
IYD NCF1 RRAD MGAM2 LILRB3 LVRN SLC28A3 KCNE1 FABP12 CHL1 SPINK13 SPINK14 PLXNA3 TREML1 CDK12 SLC39A12 RGPD3 ARRDC5 HLA-DPA1 OPRL1 PTGER2 NEU4 GABRA6 GPR26 BIRC6
PRR29 ROBO2 TMC3 HAS1 MYO1G SPATA31H1 OR10H5 ZAR1 YIPF7 VN1R2 HTRA4 RHCG SPRR2A SPRR2F TAF9B NUP35 XKR6 XKR4 BST1 ZNF726 SEPTIN14 LY6S MAP3K4-AS1 SPMIP8 PNMA8C
TMA7B SMIM45 H2BC26 CIBAR2 NPIPB2 H2BC11 NALF1 GPRASP3 SQOR FH ARL14EPL SLC25A12 PTPRQ CAPN14 RS1 PRB1 FAM3D TBX22 PDILT NTRK2 NTRK1 GPR75 SIX2 FOXQ1 FMO2
ZNF575 UBE2E2 ASIC2 COX8C GDF6 FGFBP2 PCDH11X SOCS4 VCX3A PLB1 CCR4 SLC45A2 MYH15 OVOL3 ELF4 GRM6 MYH7B COL6A5 DEFB119 DMRT3 PDCD1 BPIFB1 TPPP3 CHRFAM7A PAG1
ZP2 PMP2 SLC32A1 NTSR1 KLHDC8A FUT5 POTEF MUC13 FADS6 DDX4 GOLGA6D LPAR5 ITLN2 VWA3B ESCO1 BMX PCDHGB4 IL17REL SAMD8 TPRG1 EPB41L4A RSPH10B RESP18 ETNPPL TSLP
HHLA2 VNN2 ASTL RGS11 ZNF703 ZNF700 OCM CAMK2A TEX12 AHI1 KCNK9 ZSCAN9 CH25H KCNV1 CLIC5 ERICH3 OR9A2 SPNS3 EVI2A MS4A12 GLB1L C5orf46 MROH2A COL14A1 CHRDL2
GGN DNAH12 TAS2R46 GABRR1 PASD1 C2CD4A GALNTL5 ALDH1A1 COX6A2 NFE2 RIIAD1 CD34 MED6 IRX4 BTG4 NXF3 SPDYE2B CBX8 RTN4RL1 FAM151A F2RL2 TRPM5 KCNJ10 CARD11 NPAS4
LAMB4 NKX6-2 CFAP126 HMGB4 IL10RA FKBP1B ART4 C10orf90 TMPRSS12 NIPAL4 LIPH WDR90 DPP10 PTGFRN KCNQ1 ACTC1 MYRFL TUSC3 MT2A ADAMTS18 NPIPA7 VBP1 KCND2 DCAF4 USP4
ECSIT ZNF384 DIAPH2 SFI1 SNTG2 MT1F NEDD9 IGSF21 CCSER2 ERO1B PRUNE2 S100A6 MAP3K4 EMC3 DST SKI SPIDR DPP9 MED18 CTTN TCEAL3 RALB VPS8 MACROD2 KLRD1
SNRNP200 RASAL2 ZBTB47 CCN1 SVIL NEMP2 POLR3A EFHD1 CRACDL SEC61B COMMD1 PIN4 ST3GAL1 PPCS RBM39 CDKL1 TUFM PITHD1 CALD1 KGD4 DAB1 POLA1 RBM19 MTERF2 CFAP43
ANO10 CCDC39 FAM20A TASOR2 MYH9 PALM METTL16 SETBP1 CSTPP1 EHBP1 BRK1 LPL XRN1 SMARCA5 FNDC3A ABHD4 MIMS2 GNPDA1 KIF3A FTSJ1 MYO18B KIAA0825 SLC9C1 H2BC5 KLRG1
TASP1 SF3B6 SLC26A11 LCTL

Decreased expression (171):
SLC26A3, SAMD10, NUMA1, PTMA, SOX15, FMO4, KIAA1549, STOX1, TMPRSS5, ALPK1, MYH3, LPCAT4, NPIPA2, SHISA7, JPT1, SRSF3, GSG1, EIF3E, CDC20, SLC38A10, MMP19, RAB13, KCNK15, AZU1, MIIP,
FSTL3, ATG9B, LAMTOR4, CCND2, SLC5A9, RAB8B, AOC3, GNPAT, CDNF, LETM1, KIF19, PRODH, UBE2C, RPS14, KCNIP3, CPED1, OXCT2, SMC1B, TALDO1, CHD1, ABCF1, RAVER1, FLT3LG, SIX1, FAM161B,
EPC1, CSNK2A3, TRIM26, SMTNL1, ZMYND10, VPS29, CAB39, SMARCC1, INCA1, CKS2, PGGHG, UGDH, TTC13, GADD45G, NASP, SHISA4, KLK11, RAG2, GRIN3B, ASH2L, CRYBB1, EIF4E1B, LRRC20, RAMACL, IQCN,
FRS3, MPZL2, ITPRID1, MARCKS, CCDC163, SEL1L2, ZNF837, ADRB1, KLHL1, YIPF2, NUDT13, LIN28B, ATP5MC1, CPXM2, EIF2S2, RFXANK, TMEM192, YJEFN3, TMEM42, PHTF1, PGAM5, EPS8L2, THRAP3, FDFT1, POU3F1,
HVCN1, KIF2C, FUNDC1, CHURC1, PREP, CD24, ARF6, ILKAP, C11orf71, B4GALT5, TGFBR3L, ARHGEF35, SRC, CETN2, NPM3, BRD7, KLHL17, HMGB1, CCDC181, DNASE1L1, SLC44A1, TZMP1, PPP6R3, FIBP, RMDN3,
POMP, SEC61A2, ZNF766, OLFM2, VSTM2B, CWF19L2, MED8, DTX3L, TOMM20, MIS18A, ZNF250, UBXN8, NMI, HAP1, SEPTIN10, PROSER2, ABT1, WFDC2, SULT2B1, PIWIL2, RSPO2, PEX12, XRRA1, HYLS1, VAMP3,
USH1C, PSIP1, RMI1, SNRNP48, CSRP2, RBMXL1, LHFPL5, CHST12, TMEM165, RABL6, ANKRD10, DHX40, RHOT1, CASP8, KMT5C, C22orf39, DZIP1L, NETO2, CARHSP1, NOP58, CCDC40

Gene set: TOE1
target of EGR1, member 1 (nuclear).  (NCBI Entrez Gene Database, 114034)
